Organism: Rattus norvegicus
Source: Enrichr library DrugMatrix
Set type: genes differentially expressed in rat or human cells and tissues after a compound
Resource: https://ntp.niehs.nih.gov/drugmatrix/

Up-regulated or higher (257):
Aatf, Abcf1, Abcf2, Abi1, Acta2, Acy1, Adm, Agt, Ahcy, Akr1b15, Alb, Ammecr1l, Anapc11, Ang, Ankra2, Ap1ar, Ap2m1, Apcs, Apoa2, Apoe, Arl8b, Atf3, Atg101, Atp2b1, Atp6ap2,
Atp6v0b, Atp6v1c1, Atp6v1f, Azgp1, B3galnt1, Banf1, Birc2, Brd2, Bri3, Btbd10, Bzw1, Casp4, Casp7, Ccdc86, Ccl2, Ccng1, Ccnl1, Cdc42, Cdkn1a, Chac1, Chka, Chmp5, Ciao2b, Cisd3, Cks2,
Cldnd1, Cnppd1, Commd6, Cox17, Cox5a, Crem, Csde1, Ctsl, Cxcl1, Cyp2c11, Cyp2c6, Cyp2e1, Cyp3a18, Cyp3a23-3a1, Ddx24, Ddx27, Degs1, Dennd5a, Depp1, Dnajb9, Dnajc3, Dnase2b, Dot1l, Dynll2, Eif2s1,
Eif2s2, Eif3a, Eif4ebp1, Eif5, Emc3, Emc6, Ero1a, Etf1, Fabp1, Fam107b, Fam162a, Fbxo7, Fcf1, Fen1, Fetub, Fkbp1a, Fnbp4, Fosl1, Gadd45a, Gar1, Gars1, Gc, Gclm, Gdf15, Gdi2,
Glod5, Gnmt, Gpbp1, Gspt1, Gsta2, Gtpbp2, H1f0, Hadhb, Haus8, Hbp1, Hbs1l, Herpud1, Hmga2, Hnrnpf, Hp, Hrg, HSD3B, Hspa5, Hspa8, Hspb8, Ibsp, Ifrd1, Isca2, Isg20l1, Jtb,
Kansl2, Klf4, Klf6, Klf9, Lamp2, Lamtor1, Lars1, Lgals3, Litaf, Llph-ps1, LOC100912041, LOC103690178, LOC689601, Lsm14a, Lsm3, Lsm5, Lyar, Lyrm1, Manf, Map2k1, Map2k5, Mapk6, Med1, Mef2a, Mob1a,
Mrpl32, Mrpl9, Mrps18b, Mrto4, Msmo1, Mthfd2, Ndrg1, Nme2, Nop58, Nsa2, Nupr1, Odc1, Osbp, Oser1, P2ry2, P4ha1, Papola, Pcna, Pdcd6, Pdgfa, Pdrg1, Pelo, Pfdn2, Pgap6, Plg,
Pmp22, Pole4, Polr1h, Pon1, Popdc2, Ppp1r15a, Ppp1r3c, Prmt2ip, Prps1, Psma4, Psmd4, Pts, Pvr, Qki, Rab5a, Rai14, Rassf1, Rbm22, Rbm25l1, RGD1563521, RGD1565157, Rheb, Rhog, Rmi1, Rnh1,
Rnps1, Rpf2, Rpl10a, Rpl23, Rpl32, Rsad2, Sars1, Sdcbp, Sec22b, Secisbp2l, Serpina3c, Serpina3m, Serpina3n, Serpind1, Sert1, Slc19a2, Slc20a1, Slc2a1, Slc35f5, Slc38a2, Slc3a2, Slk, Smad5, Sod2, Srxn1,
Stbd1, Stk10, Stx4, Sypl1, Tceal9, Tcp11l2, Tecpr1, Tmem11, Tnfrsf12a, Tob2, Tollip, Trim35, Tsc22d2, Ttc1, Ube2b, Ube2f, Ube2g2, Ube2j1, Utp3, Utp4, Vdac2, Wbp2, Wdfy1, Wdr12, Wtap,
Yae1, Yars1, Ybx1, Zc3h15-ps3, Zfp330, Zfp36l2, Zwint

Down-regulated or lower (343):
Abcb11, Abcb6, Acaa2, Acadl, Adi1, Adtrp, Auh, Agrn, Ak3, Akr1a1, Akr7a3, Akt1, Alad, Alcam, Aldh3a2, Alg5, Anapc5, Anp32a, Ap3m1, Apoa5, Apoc1, Arf4, Arhgap8, Arl6ip5, Atp5f1a,
Atp5f1c, Atp5f1d, Atp5mc1, Atp5mc3, Avpr1a, Babam1, Bcap31, Bcas2, Bola1, Bsg, Btbd2, C2, Calm2, Calm3, Carhsp1, Cavin3, Cd1d1, Cd276, Cd63, Cdc50a, Cdh1, Cdipt, Cfi, Cfl1, Cib1,
Cidea, Cideb, Cldn3, Clu, Cmpk1, Cnp, Col18a1, Commd5, Comt, Comtd1, Copb2, Cops6, Copz1, Cp, Cpn1, Cpne3, Cr1l, Creg1, Cryab, Csrp1, Cstb, Ctdsp1, Ctsc, Ctsf, Cxcl16,
Cxxc5, Cyb5a, Cycs, Cyp2c22, Dalrd3, Ddx54, Decr1, Dhrs1, Dnpep, Dpp4, Dram2, Dstn, Dus1l, Dusp3, Ebpl, Eci3, Eef1b2, Eef2, Ei24, Eif2b4, Elp2, Emc10, Ephx1, Esd, Ethe1,
Exosc4, F10, F5, Fads1, Fads3, Fam120a, Fbxw5, Flna, Fth1, Gbe1, Gclc, Glul, Gnb1, Gnpnat1, Gstm1, Gsta3, Gstp1, Gstt3, Guk1, Gusb, Gypc, Hadh, Hcfc1r1, Hikeshi, Hmgn1, Hmgn3,
Hnrnpk, Hnrnpm, Hprt1, Hsbp1, Hsd17b6, Hspe1, Ilk, Insig2, Irf1, Irf7, Itm2c, Itpa, Kat2b, Kcna2, Kdelr1, Pnp, Lamtor2, Lhpp, LOC100125365, LOC100910973, LOC120101643, LOC120102456, LOC685548, Lsr, Lurap1l,
Mal2, Manba, Mfge8, Mgat1, Mgmt, Mif, Mogs, Mpc1, Mpnd, Mpp1, Mrfap1, Mrpl16, Mrpl17, Mrpl18, Mrpl28, Mrps12, Mrps30, Mrps33, Mtarc2, Mtmr11, Mxd4, Myadm, Myh9, Naxe, Ndufa5,
Ndufaf8, Ndufb8, Ndufs2, Ndufs7, Nedd4, Net1, Nfe2l2, Ninj1, Nipsnap3a, Nme3, Npm1, Nsdhl, P4hb, Parp16, Pawr, Pcbp1, Pdlim1, Pecr, Pgam1, Pgk1, Pgrmc1, Pkdcc, Pkp2, Plat, Plbd2,
Plcg1, Plin3, Plpp2, Pon2, Ppfibp1, Ppp1r14a, Ppp2cb, Prdx1, Prdx2, Prdx4, Prkd3, Proc, Psma2, Psma5, Psma6, Psmb10, Psmb3, Psmb9, Psmc2, Psmd2, Psme1, Psme2, Psme4, Ptgr1, Ptpn21,
Rab17, Rab5if, Rack1, Rarres2, Rbbp7, Rbp1, Rexo2, RGD1564906, Rhoc, Rnase4, Rnaset2, Rnf128, Rnf5, Rnls, Rpl10, Rpl39, Rps10, Rps11, Rps17, Rps19, Rps20, Rps3a, Rps6, Rpsa, S100a16,
Sae1, Samm50, Sdf4, Sdhb, Selenbp1, Selenof, Selenop, Selenow, Sephs1, Serpina10, Serpinb9, Sh3bgr, Slain2, Slc12a7, Slc16a3, Slc22a1, Slc22a18, Slc25a3, Slc39a4, Slc40a1, Slc4a4, Smpd1, Snrpel1, Snw1, Sorbs2,
Sox4, Sptbn1, Srd5a1, Ssr2, Stap2, Stat3, Stt3b, Sub1, Suclg1, Sumo3, Swi5, Tagln, Tagln2, Tardbp, Tceal8, Tcp1, Tes, Tgm2, Tm4sf4, Tmed10, Tmed2, Tmed9, Tmem134, Tmem147, Tmem14c,
Tmem176a, Tmem205, Tmem223, Tmem256, Tmem50a, Tmem97, Tomm22, Tpt1, Trak2, Tram1, Trap1, Trim28, Tsen34, Tspan3, Tspan31, Tst, Ttc13, Tubb4b, Tubb5, Txn1, Txndc15, Ubl3, UGT1A6, Uqcrh, Urah,
Urod, Use1, Uso1, Usp3, Usp5, Uxt, Vmp1, Vps25, Vps9d1, Vtn, Wbp1l, Wdr1, Wfdc2, Wsb2, Xpo7, Ywhah, Zfp36l1

Set: Sparteine-2222 uM in DMSO-Rat-Primary rat hepatocytes-1d
